# BRD-K19220233_JNK-9L_HS578T_3_h_3.33_um

Organism: Homo sapiens
Source: Harmonizome dataset LINCS L1000 CMAP Signatures of Differentially Expressed Genes for Small Molecules
Set type: small molecule perturbation
Association: gene-small molecule associations by differential expression of gene following small molecule perturbation
Measurement: gene expression by L1000 assay

Increased expression (44):
1060P11.3, ADIRF, ALCAM, ATP6V0E2, BCHE, C6orf62, CCL20, CDH6, CES1, DMTF1, FBXO11, GLUD1, GMDS, GPER1, GPM6A, IDS, IGKC, ITGA3, LIMCH1, LMO3, LPL, LTA4H, LYPD1, MAGEA3, MAGEA6,
MAOA, MAP1B, MCCC2, MT1M, MX2, NEFH, PDLIM3, PHKB, PRKAR2B, RAB21, RAB4A, SFTPB, ST6GAL1, SYT1, TIMP3, TMEM47, TNFSF10, TP53TG1, UROS

Decreased expression (137):
- ADAMTS1 (ADAM metallopeptidase with thrombospondin type 1 motif 1)
- ADM (adrenomedullin)
- AMD1 (adenosylmethionine decarboxylase 1)
- ARID5B (AT-rich interaction domain 5B)
- ARL4C (ARF like GTPase 4C)
- AURKB (aurora kinase B)
- BAG5 (BAG cochaperone 5)
- BAMBI (BMP and activin membrane bound inhibitor)
- BCL10 (BCL10 immune signaling adaptor)
- BCL6 (BCL6 transcription repressor)
- BCOR (BCL6 corepressor)
- BTG1 (BTG anti-proliferation factor 1)
- CALML3 (calmodulin like 3)
- CCL8 (C-C motif chemokine ligand 8)
- CCN1 (cellular communication network factor 1)
- CCNE2 (cyclin E2)
- CCNF (cyclin F)
- CD24 (CD24 molecule)
- CDC25A (cell division cycle 25A)
- CDCA4 (cell division cycle associated 4)
- CDKN2AIP (CDKN2A interacting protein)
- CEBPB (CCAAT enhancer binding protein beta)
- CHAC1 (ChaC glutathione specific gamma-glutamylcyclotransferase 1)
- CKS2 (CDC28 protein kinase regulatory subunit 2)
- CLK4 (CDC like kinase 4)
- CLP1 (cleavage factor polyribonucleotide kinase subunit 1)
- COL15A1 (collagen type XV alpha 1 chain)
- CXCL11 (C-X-C motif chemokine ligand 11)
- CXCL14 (C-X-C motif chemokine ligand 14)
- DDIT4 (DNA damage inducible transcript 4)
- DEPP1 (DEPP autophagy regulator 1)
- DNAJB1 (DnaJ heat shock protein family (Hsp40) member B1)
- DUSP1 (dual specificity phosphatase 1)
- DUSP6 (dual specificity phosphatase 6)
- DUSP7 (dual specificity phosphatase 7)
- E2F3 (E2F transcription factor 3)
- EDN1 (endothelin 1)
- EED (embryonic ectoderm development)
- EIF4A1 (eukaryotic translation initiation factor 4A1)
- EIF5 (eukaryotic translation initiation factor 5)
- EMP1 (epithelial membrane protein 1)
- ETS2 (ETS proto-oncogene 2, transcription factor)
- FASTKD5 (FASTK mitochondrial RNA regulator 5)
- FBXL12 (F-box and leucine rich repeat protein 12)
- FBXL14 (F-box and leucine rich repeat protein 14)
- GABRP (gamma-aminobutyric acid type A receptor subunit pi)
- GADD45B (growth arrest and DNA damage inducible beta)
- GATA2 (GATA binding protein 2)
- GTF2B (general transcription factor IIB)
- H2AX (H2A.X variant histone)
- HERPUD1 (homocysteine inducible ER protein with ubiquitin like domain 1)
- HES1 (hes family bHLH transcription factor 1)
- HILPDA (hypoxia inducible lipid droplet associated)
- HLA-DQB1 (major histocompatibility complex, class II, DQ beta 1)
- HMOX1 (heme oxygenase 1)
- HOXA10 (homeobox A10)
- HOXA5 (homeobox A5)
- HPGD (15-hydroxyprostaglandin dehydrogenase)
- HSPA1A (heat shock protein family A (Hsp70) member 1A)
- ID1 (inhibitor of DNA binding 1)
- ID2 (inhibitor of DNA binding 2)
- ID3 (inhibitor of DNA binding 3)
- IER3 (immediate early response 3)
- IER5 (immediate early response 5)
- INSIG1 (insulin induced gene 1)
- JMJD6 (jumonji domain containing 6, arginine demethylase and lysine hydroxylase)
- JUN (Jun proto-oncogene, AP-1 transcription factor subunit)
- KDM3A (lysine demethylase 3A)
- KLF10 (KLF transcription factor 10)
- KLF4 (KLF transcription factor 4)
- KLF6 (KLF transcription factor 6)
- KLK5 (kallikrein related peptidase 5)
- KRT14 (keratin 14)
- KRT5 (keratin 5)
- KRT6B (keratin 6B)
- MAFB (MAF bZIP transcription factor B)
- MAFF (MAF bZIP transcription factor F)
- MAP7 (microtubule associated protein 7)
- MAPK6 (mitogen-activated protein kinase 6)
- MAT2A (methionine adenosyltransferase 2A)
- MCL1 (MCL1 apoptosis regulator, BCL2 family member)
- MED17 (mediator complex subunit 17)
- MSX1 (msh homeobox 1)
- MTF2 (metal response element binding transcription factor 2)
- MYBL1 (MYB proto-oncogene like 1)
- MYC (MYC proto-oncogene, bHLH transcription factor)
- NCK1 (NCK adaptor protein 1)
- NFIL3 (nuclear factor, interleukin 3 regulated)
- NFKBIA (NFKB inhibitor alpha)
- NGDN (neuroguidin)
- NOP16 (NOP16 nucleolar protein)
- OSR2 (odd-skipped related transciption factor 2)
- PFKFB3 (6-phosphofructo-2-kinase/fructose-2,6-biphosphatase 3)
- PLK2 (polo like kinase 2)
- PMAIP1 (phorbol-12-myristate-13-acetate-induced protein 1)
- POLR1C (RNA polymerase I and III subunit C)
- PPIF (peptidylprolyl isomerase F)
- PTGER4 (prostaglandin E receptor 4)
- PTRH2 (peptidyl-tRNA hydrolase 2)
- RAD23B (RAD23 nucleotide excision repair protein B)
- RBM15 (RNA binding motif protein 15)
- RGS2 (regulator of G protein signaling 2)
- RLF (RLF zinc finger)
- RPP38 (ribonuclease P/MRP subunit p38)
- RRS1 (regulator of ribosome synthesis 1)
- RSBN1 (round spermatid basic protein 1)
- S100A10 (S100 calcium binding protein A10)
- S100A8 (S100 calcium binding protein A8)
- SCGB2A1 (secretoglobin family 2A member 1)
- SERPINB2 (serpin family B member 2)
- SERPINB5 (serpin family B member 5)
- SGK1 (serum/glucocorticoid regulated kinase 1)
- SIRT1 (sirtuin 1)
- SLC2A3 (solute carrier family 2 member 3)
- SLC5A3 (solute carrier family 5 member 3)
- SLC6A14 (solute carrier family 6 member 14)
- SNRK (SNF related kinase)
- SOX4 (SRY-box transcription factor 4)
- SOX9 (SRY-box transcription factor 9)
- SUV39H1 (SUV39H1 histone lysine methyltransferase)
- TACSTD2 (tumor associated calcium signal transducer 2)
- TBX3 (T-box transcription factor 3)
- TFAP2A (transcription factor AP-2 alpha)
- TFAP2C (transcription factor AP-2 gamma)
- TGFBR3 (transforming growth factor beta receptor 3)
- TIPARP (TCDD inducible poly(ADP-ribose) polymerase)
- TLE4 (TLE family member 4, transcriptional corepressor)
- TMEM70 (transmembrane protein 70)
- TOB2 (transducer of ERBB2, 2)
- TSC22D2 (TSC22 domain family member 2)
- TUFT1 (tuftelin 1)
- WEE1 (WEE1 G2 checkpoint kinase)
- XBP1 (X-box binding protein 1)
- ZBED5 (zinc finger BED-type containing 5)
- ZCCHC2 (zinc finger CCHC-type containing 2)
- ZFP36 (ZFP36 zinc finger CCCH-type)
- ZFP36L2 (ZFP36 like 2 zinc finger CCCH-type)
